Screen: Cell-essential genes in KYSE-70
Species: Homo sapiens
Database: BioGRID ORCS
Description: Genes with a Scaled Bayesian Factor (BF) greater than 0 were identified as fitness genes (hits) for this cell line in this CRISPR screen. The modified BAGEL analysis computed gene-level BFs by the sgRNAs by averaging them instead of summing them. A 5% FDR threshold was used.
Cells: KYSE-70 (Cancer Cell Line)
Setup: Timecourse, 14 Days
Phenotype: cell proliferation
Library: Human CRISPR Library v.1.1 (CRISPRn, knockout, Cas9)
Format: Pool, negative selection
Genes scored: 17995
Analysis: BAGEL
Hit criterion: Score.1 (Bayes Factor) > 0.0
Study: Behan FM (2019), PMID 30971826

Hits (1496):
PRAMEF6, KRTAP5-10, RPL13A, SACM1L, PLK4, CPSF2, CARS1, DDX47, BUB3, COPB1, RPL36, CDC16, SMC3, EFTUD2, CWC22, CDK9, NOP16, LSM5, NSA2, TSLIG1, YRDC, YARS1, WEE1, WDR75, WDR33,
WDR1, VPS25, VCP, VARS1, UTP6, UBTF, UBL5, UBE2I, UBA52, U2AF1, TOP2A, THOC2, TBL3, SS18L2, SRSF3, SRSF2, SRP54, SRP19, SOD1, SNRPG, SNRPF, SNRPE, SNRPD3, SNRPD1, SNRPA1,
SMU1, PRELID3B, SF3B5, SF3B3, SF3B6, SF3A3, SF1, SARS1, RUVBL2, RSL24D1, RRN3, RRM1, RPSA, RPS8, RPS7, RPS4X, RPS3, RPS29, RPS28, RPS23, RPS21, RPS20, RPS2, RPS19, RPS16,
RPS15A, RPS15, RPS12, RPS11, RPP38, RPL8, RPL7, RPL6, RPL5, RPL37A, RPL36A, RPL34, RPL32, RPL31, RPL30, RPL3, RPL27A, RPL26, RPL23A, RPL23, RPL21, RPL19, RPL18A, RPL17, RPL15,
RPL13, RPL11, RPL10A, RPF2, RPA3, RGPD6, RCC1, RAN, RAD51, PSMC5, PSMB3, PSMA7, PSMA6, PSMA2, PRPF38A, PRPF19, PRELID1, PPWD1, PPIAL4G, POP1, POLR3B, POLR3A, POLR2K, POLR2D, POLR2B,
POLR2A, POLD1, PMPCB, PLK1, PLGLB2, PKMYT1, PHF5A, PHB2, PHB1, PDPK1, ORC6, NUTF2, NUP93, NUBP1, NSF, NPIPA5, NOP58, NIFK, SNU13, NEDD8, NDUFC2-KCTD14, NCBP2, NCBP1, NARS1, CIAO3,
NAPA, MDN1, MARS1, MAK16, MAD2L1, LSM3, LRR1, LCE1E, KIF23, KIF11, ISCU, IMP3, HSPE1, HSPD1, HSPA9, HSPA8, HNRNPL, H2BC7, GUK1, GTPBP4, GSPT1, GPN2, GPN1, RACK1, GINS4,
GINS1, GGPS1, FAU, FAM86B1, ERH, EIF3F, EIF3CL, EIF3C, EIF3A, EIF2B2, EIF1AX, EEF1A1, DYNLRB1, DTL, DHDDS, DBR1, DARS1, DAD1, CTDP1, INTS11, CPSF3, COPB2, CHMP4B, CDT1, CDK1,
CDC7, CDC27, CCT3, SPOUT1, BRF2, BIRC5, BCL2L2-PABPN1, BANF1, AURKB, ATP6V0D1, ATP6V0C, ATP2A2, ANAPC10, ALDOA, ADAR, ACTR10, ABCE1, TFIP11, ESPL1, PSMC6, POLR1F, TRIAP1, PSMA3, SPC25, SEC13,
RTF2, SSU72, CRNKL1, H2AC14, COPS5, ARIH1, NOP56, MED31, UXT, SEC61A1, POLR2C, DDX49, DDB1, SLU7, QARS1, EIF3B, RPLP2, SYMPK, PAK1IP1, CHMP2A, VPS28, PPAN, DKC1, EIF5A, TCP1,
SKIC8, RPS5, EIF6, RPS27A, SRBD1, PPIL2, RHEB, POLR3H, LSM2, CSE1L, GOLGA6B, SNRNP25, ARFRP1, SF3B2, CCT6A, MED6, RPS14, CCNK, RPA2, EIF4A3, EEF2, TRAPPC3, CDK7, CENPM, STRAP,
RPA1, RAE1, MTREX, GTF2B, DYNC1I2, EIF4E, FARSB, RPP14, WDR18, POLR1B, CENPK, WDR43, GTF2E1, CLP1, RRS1, GTF3A, SRSF7, RPL27, PAFAH1B1, PSMC3, ARL2, DHX37, HMGCS1, SUPT5H, SPCS3,
RBM39, MED4, SCD, KIN, TRMT112, MED14, POP4, PFDN1, RPP25L, LSM7, PSMC2, RACGAP1, PSMD3, HNRNPK, CENPA, POLR2H, PRPF31, HEATR1, TONSL, MED20, SNUPN, H2BC13, RBMXL1, POP5, ABT1,
ERCC3, NAA50, DHX33, SBDS, PSMA5, GNL3, EPRS1, ARL1, CHAF1B, CTCF, PMF1, EIF3I, DCP2, DTYMK, DHX8, MFAP1, ANAPC4, XAB2, RPLP1, PSMB4, SUPT16H, RPAP1, EXOSC6, PUF60, NUP85,
TRAPPC1, CNOT3, OSGEP, CDC23, DDX54, RBBP4, RPL12, PSMB5, INTS9, CCT8, RBX1, IPO11, SNRPB2, TRAPPC8, XRCC6, ACTB, POLR2M, INTS2, SRSF1, H2BC3, WDR77, SDAD1, MFN2, RBM17, RAD51C,
FBXO5, LAS1L, PCNA, NUF2, DDX56, UTP15, PWP2, WDR3, KAT8, AAMP, PRC1, RANGAP1, SART3, POLR2G, SNRPD2, ATP6V1A, DHX15, CHCHD4, RPP30, DDX20, BUD23, SUPT6H, PSMD6, PRIM1, TSR2,
PRPF38B, NCAPG2, PRPF4, EIF3D, PFDN2, IGBP1, ALG1, NPLOC4, CHMP6, KARS1, ATP6V1B2, LYRM4, BUB1, SYS1, ACTR2, UPF2, EXOSC9, MAT2A, BIRC6, COPZ1, TTC27, RSL1D1, POLR2F, RPP21, DNAJC11,
DCTN3, MCM2, ANAPC1, HAUS1, NUS1, FIP1L1, PSMB2, ALG11, KPNB1, COPA, SAE1, MIS12, RPS24, EIF3E, UBA6, TUBGCP4, ALG1L1P, NUP160, PRPF8, RBM14, KNL1, DIMT1, TUBG1, TUBB, EIF2B4,
TICRR, ARCN1, CDC5L, CENPW, NIP7, NUP133, RFC2, DDX21, UTP25, THOC3, NAPG, RBMX, AQR, SMC4, TARDBP, NMD3, SDE2, EXOSC2, SMC1A, COPG1, ABCB7, GTF2A2, TRNT1, SF3B1, DONSON,
UFD1, RINT1, EIF2S3, EXOSC7, RFC5, SNW1, DDX6, CENPE, ECD, DDX18, CHEK1, RRM2, ALG2, LSM4, COPE, UTP23, RRP1, ZCCHC9, SNAP23, RARS1, AARS1, SPC24, MRPS21, INCENP, SNRNP27,
IMP4, H2BC15, PPIL4, MYC, NHP2, TOMM22, MCM5, PES1, TUBGCP2, ALYREF, NRDE2, GTF3C5, TSR1, RPS13, POLR2L, LTO1, CINP, HJURP, DUT, RIOK1, PFN1, ZNHIT2, VIRMA, ZWINT, TBCD,
UPF1, LARS1, POLD2, NAT10, TIMM13, KCMF1, EXOSC3, POLR2E, XRCC5, XRN2, RABGGTB, DDX42, HYPK, PSMA1, CPSF1, PNO1, OGT, USP39, GOLGA6A, CIAPIN1, MRPL34, NEDD1, GTF3C2, BRF1, MEPCE,
RPL18, THOC1, INTS8, ACIN1, LTV1, WDR12, RMP64, CDC20, GRPEL1, CIAO2B, PCF11, DNAAF10, RBBP5, STX18, ALG14, TPRKB, SUPT4H1, DHFR, TP53RK, RPLP0, RRP9, SF3B4, PDRG1, NCAPH2, PFDN5,
PDCD11, UBE2M, CKAP5, PNPT1, RPL14, EIF1AD, CRCP, PAM16, RPS18, PCID2, NAA15, ATP6V1H, TOP3A, TOMM40, LSM11, CCNH, CAPZB, UTP20, POLR3K, ARMC7, TIMELESS, NUP88, RABGGTA, BYSL, WDR82,
PRPF40A, NOL10, TOP1, TUT1, COPS8, NOP14, POLR3F, MZT1, NOPCHAP1, METAP1, YJU2, ELOB, RIOK2, SKA1, WDR36, DHX35, NOL9, EMC7, PPP1R12A, RCL1, CENPN, RPL22, RPL38, HAUS5, TRAPPC11,
MTOR, ERCC2, NOL7, CDC123, BCAS2, SPDL1, DNMT1, MCM6, CCT2, DDX52, PPP1R15B, NOC4L, SOX2, CENPC, SMNDC1, PPP1CB, RBBP8, SYF2, ATP6V1F, URI1, FARSA, ETF1, RFC3, PNN, NRF1,
DDX10, UBA2, WARS1, TXNL4A, RUVBL1, RPS9, RNMT, POLR2I, POLR1C, NUDT21, GINS2, PSMB7, EIF2B3, MPHOSPH10, SCAP, PRPF3, UTP4, ATP1A1, NELFCD, ZNG1A, COPS2, MED28, PAF1, UBA1, H2BC9,
PSMD12, U2SURP, MCM3AP, YBX1, AFG3L2, INTS4, GFER, GTF2F2, FCF1, RPS10, TUBGCP3, GTF3C1, INTS7, GEMIN5, U2AF2, NCAPG, SRP68, RPL7L1, RPL35, CDC45, HINFP, GGTLC2, SLC4A7, NLE1, CCT7,
TINF2, MOB4, CDC37, HAUS3, DDX3X, DPH3, NSL1, SAMM50, PPP4C, CCNA2, EXOSC4, PSMD14, NVL, PPA1, VBP1, DNM2, CSNK1A1, DHX9, SNRNP200, FLII, TTC1, POLR3C, SNF8, EXOC3, RANBP2,
RRP15, CDC73, TIMM44, EIF4A1, SNAPC2, AFG2A, RPAP2, YKT6, TELO2, THAP1, CEBPZ, EIF1, RPS25, OLA1, BET1, TAF1C, LUC7L3, FTSJ3, SFPQ, GTF2H2C, RNGTT, RPL4, DSN1, ZPR1, DMAP1,
PFDN6, POLE2, H2BC4, ATP6V1D, ANAPC2, PSMD1, SMG1, RPF1, METAP2, SAP18, ATP5PB, TXNL4B, GBF1, RTCB, AATF, PABPN1, MED11, EIF3G, NOC2L, PMF1-BGLAP, TRMT5, BDP1, RNF113A, NKAP, USP5,
EIF2B5, SCFD1, GARS1, MIX23, TANGO6, DHX38, GEMIN6, PDCD7, YAE1, HCFC1, POP7, NAA38, RHOQ, PPIA, BUD31, DYNC1H1, SAP30BP, MED29, TBCB, GPS1, LEMD2, TTK, SF3A2, NOL6, EIF2S1,
ATP5F1A, CDC42, MAD2L2, NHLRC2, PSMD13, DNAJC17, CLNS1A, AIFM1, TPX2, ATP6V1E1, SRCAP, BCCIP, PWP1, BOP1, DHX16, CLSPN, MED30, TBC1D3F, RBBP6, ELOC, RPL28, SENP6, MCRS1, PSMB6, ATP6AP2,
NRBP1, EIF2S2, H3C13, TOPBP1, RFC4, MAX, JTB, MYBBP1A, DDOST, NAA20, MLST8, CUL3, MMS22L, SIN3A, THG1L, NGDN, SNRNP35, HAUS4, EDC4, UBE2L3, HDAC3, GPKOW, NOP10, MED27, ZNF236,
ABCF1, SRRT, ZNG1C, USPL1, INTS3, GABPA, SSRP1, TUBA1C, PCBP2, PSMB1, PTPN11, ACLY, CENPI, LSM6, AK6, RNPC3, PSMA4, BMS1, ZBTB35, TNPO3, RPE, PSMG3, SNRNP70, MRPL10, BORA,
SMG6, EXOSC5, CTU1, RTF1, NUDC, KANSL2, PRMT5, RPAP3, SEC61G, DNAJB6, H2AC17, PREB, TSG101, DCTN2, OIP5, DAP3, SPCS2, DCTN5, THOC7, COPS4, ISG20L2, ANKLE2, RPS6, DHFR2, ZNF830,
ATXN10, HNRNPU, LGALS9, DPY30, NUBP2, ESS2, PIK3CA, NFS1, TPR, BUB1B, GRB2, GEMIN8, EIF3M, NPAT, ANLN, MCM4, TMA16, ELP2, PHAX, PCBP1, HNRNPC, ELL, YTHDC1, WDR55, WDR70,
DDX24, WBP1, SF3A1, POLR3E, METTL16, ATP6V1C1, POLR1A, RNF20, ATP5F1D, ING3, INO80B, ZNF574, ICE1, UBB, POM121C, CYB5B, PGGT1B, DNAJA3, URB2, NOM1, SLC7A6OS, DDX51, POTEJ, HAUS7, WBP11,
729574, PRMT1, TRRAP, DNTTIP2, LETM1, PSMC1, RFC1, DHX36, ATP6V1G1, DDX27, SOD2, CDC6, CFAP298, LCE1A, KRTAP9-4, RRP7A, MRPS14, RAD21, CSTF3, CDC26, SUPV3L1, EIF5, RABL2A, TUBA1B, TUBGCP5,
TTI1, DENR, SGO1, LONP1, CEP55, DDX55, MTIF2, MED21, TMED10, TUBGCP6, PRKRA, GTF2A1, YWHAE, ATP6AP1, SART1, LIN52, CEP44, NOL12, TRAPPC2, WDR83, TIMM9, DDX41, SNAPC3, SNRPB, GTF3C3,
SNAPC4, CDCA8, RAMAC, NUMA1, AFG2B, SNAPC1, TPT1, MCM10, VCY, RIC1, EXOSC8, NCAPD3, RBM42, PRR13, DHPS, RBM25, YJU2B, ISY1-RAB43, KRR1, TARS1, MRPL39, UTP11, MRPS10, TRAPPC5, GPATCH1,
POLE, RPP40, BCLAF1, CCT5, BCL2L1, THOC5, UBAP1, PSMG4, ERCC6-PGBD3, CTAGE9, GMPS, PSMC4, RTRAF, ZNF335, TMEM183A, ACTL6A, GEMIN7, ACTR6, PRDM10, CDK11A, PLRG1, SSB, BRIX1, SRP14, HMGN4,
HAUS6, EEF1G, ORC1, POLA2, EXOC1, CENPL, MRPL45, GET3, GPN3, H2BC12, ELP3, NAA10, TAF12, PISD, IFITM3, SLC25A3, MCM7, DGCR8, FCGR1BP, WDR5, WTAP, FAM50A, AHCTF1, DDX23, CHMP7,
ZCCHC10, DBF4, HARS1, CCT4, FSAF1, INO80, CCDC174, AMD1, PRAMEF5, INTS5, CHAF1A, KRTAP4-11, ANAPC5, ARGLU1, RHOA, RAC1, KIF14, EEF1B2, HTATSF1, NELFB, ZNF705D, ERVW-1, SLBP, MBTPS1, COX17,
AURKA, GOSR2, ASH2L, CRCT1, PRPF6, OPA1, ZC3H13, LYZL2, SLC39A7, RPN1, ATP5F1C, XRN1, PSMD11, PSMD2, HMGB3, ISCA2, RNPS1, NUCLEOLIN, DIS3, GNL3L, ORC4, SKA2, TAF1B, ARF4, MRPS18C,
TRNAU1AP, PGK1, UTP14A, ACO2, GTF2H2, HMGCR, FBXW11, MT1E, MASTL, LDHA, DNAJC8, CPSF6, DEXI, LSM10, SASS6, RBM8A, LCE1F, ELAC2, PTP4A1, NPM1, EIF3J, POLA1, RBM19, DDX5, KRTAP4-2,
CCDC59, UBA3, HNRNPH1, RTTN, WAC, PTTG1, RPL24, NUP214, CWF19L2, USP10, UTP18, UBR4, SUDS3, INTS6, VPS54, MRPL58, ARHGAP11A, RPTOR, EPC1, MT1B, SKA3, HEPN1, SRP9, IPO7, RAB10,
NACA, WDR25, MRPS33, GEMIN4, ZNF407, GINS3, RPN2, UBE2V1, MRPL57, ALG13, NDC80, SRFBP1, PPP1R8, TACC3, TMA7, POTEM, DNM1L, TOMM20, LAGE3, KRTAP5-11, NOB1, TTI2, PELP1, CHMP5, NUP98,
MRPS34, UBE2S, MRPL23, CSNK2B, EAF1, KRTAP21-1, MRPL11, ZBTB17, TRAPPC13, DUXA, MARS2, BARD1, MED7, ATP5PD, YPEL5, FAM32A, SETD1A, UQCRQ, MRPS25, SON, LIMS1, TRIM49D1, SMARCE1, ARPC2, MCTS1,
TUBB4B, GGTLC1, MED17, NFE2L2, ATP6V0B, NOTCH2NLA, CRKL, PDCD6IP, NUP155, LRRFIP1, EGR2, DSCR4, ILF2, NUP205, INTS1, NFYC, SMG5, PRPF18, TAF1, BANP, COG3, BNIP1, KIF20A, ARPC3, ELP6,
SUGP1, RFT1, RPL35A, ZNHIT6, SRPRA, RALBP1, C12orf75, PGAM4, SDHC, IARS1, C9orf78, BUD13, LY75-CD302, AKTIP, CRLS1, LAMTOR3, REV3L, MED18, SFSWAP, CCDC25, MTBP, CHERP, MIS18BP1, NELFA, ECT2,
RPL10, GOT2, PYROXD1, EWSR1, NUP54, PINX1, CNOT9, GNL2, FDX2, YY1, CACTIN, FNTB, KRTAP5-8, PRPF39, SVBP, CSTF1, ELP1, ACTR1A, RRP36, UFC1, LIN9, MRPL36, OSBP, RMP24, SMG7,
ARHGAP19, SPRTN, PARL, NBAS, POTEI, COIL, TRAIP, PIK3R4, MRPL41, LIMS3, PPP4R2, SLC25A38, KRTAP4-8, FAM86C1P, LCE2D, LSG1, GAR1, FMC1-LUC7L2, KRTAP4-4, NUP43, C19orf53, SKP1, CTNNBL1, H3C14, GAPDH,
ATP5MG, LGALS9C, TUFM, MRPL55, CMC1, PPP1R7, H2AC6, MRPS35, VPS53, TAF1A, LGI1, MRPL35, MUC20, PMPCA, VTI1B, CMPK1, TTF2, CHMP3, H2AC16, PFDN4, FKBP1A, VPS51, FNTA, NAA25, GSTA5,
DOHH, DDX46, RBM22, SNIP1, RAD17, CCDC144A, ANAPC11, SEM1, BTF3, UBC, POLR1D, MED10, SHLD1, SNRNP40, ENY2, CLASRP, OGDH, H2BC11, ARF6, MRPL28, NOLC1, RFK, SMC2, CENPT, RBMX2,
EFL1, TRIM37, ISCA1, PLA2G10, CNOT7, GPHRA, POLR1E, TAX1BP3, CKS2, SEC63, GEMIN2, SPRR1B, CSDE1, PYURF, YARS2, QRSL1, PDCD5, TERF1, WNK1, RASA4, DROSHA, TOR1AIP2, SRSF6, UQCRFS1, ARPC4,
GTF2IRD2B, ISY1, PSMD4, EIF3H, HIKESHI, H2BC8, TBCA, PCM1, HIGD2A, NMT1, C1D, MIS18A, NUFIP1, COX7B, HSP90B1, NELFE, MAPKAP1, CDC40, BAK1, TAMM41, SLC25A5, TUBG2, RNF103-CHMP3, POMP, ORC5,
SLIRP, CXXC1, MRPL48, NOP9, MRPS9, BACC1, XPO1, SHQ1, HSPA5, DNAJA1, SRPRB, NUP50, PTMS, RGPD2, TXN, SLC33A1, PIN4, MTAP, C9orf85, GTF2E2, NAE1, TRAM1L1, TIMM10, KRTAP5-1, EIF4B,
MRPS22, SUGT1, RBSN, DIDO1, STIL, CD3D, PIK3C3, VPS37A, NCAPD2, C2orf76, DEFB103A, NOP53, BRD4, TIPIN, PDZD9, HNRNPM, SPRR2G, SEH1L, CIT, DPAGT1, MED12, SIGLEC11, MITF, SEC16A, ITGB5,
MRPL37, PPP1R10, MRPL38, PKHD1, ARPP19, WDR24, SBNO1, RNF40, NUP107, NUP62, AKR1B15, NCK1, MRPL14, ANAPC15, H2AC12, CWF19L1, CELSR2, ASCC3, TBCC, ACTG1, IFNA4
